Gene set: Oleic acid_HT-29
Species: Homo sapiens
Database: Harmonizome dataset Tahoe Therapeutics Tahoe 100M Perturbation Atlas
Description: Oleic acid perturbation in HT-29 cell line (Tahoe Therapeutics)
Set type: drug perturbation
Association: gene-drug perturbation associations by differential expression of gene following drug perturbation
Measurement: gene expression by RNA-seq

Increased expression (100):
- LMO7 (LIM domain 7)
- FTH1 (ferritin heavy chain 1)
- KRT18 (keratin 18)
- MYH14 (myosin heavy chain 14)
- FOSB (FosB proto-oncogene, AP-1 transcription factor subunit)
- KRT20 (keratin 20)
- EZR (ezrin)
- KRT8 (keratin 8)
- EXT1 (exostosin glycosyltransferase 1)
- LOC112694756 (uncharaterized LOC112694756)
- SMAD3 (SMAD family member 3)
- ABTB2 (ankyrin repeat and BTB domain containing 2)
- EMP1 (epithelial membrane protein 1)
- AHNAK (AHNAK nucleoprotein)
- CYP3A5 (cytochrome P450 family 3 subfamily A member 5)
- SLC12A2 (solute carrier family 12 member 2)
- PITPNC1 (phosphatidylinositol transfer protein cytoplasmic 1)
- IGF2BP2 (insulin like growth factor 2 mRNA binding protein 2)
- TNFRSF21 (TNF receptor superfamily member 21)
- EEF2 (eukaryotic translation elongation factor 2)
- FAT1 (FAT atypical cadherin 1)
- PLEC (plectin)
- ATP1B1 (ATPase Na+/K+ transporting subunit beta 1)
- SGMS2 (sphingomyelin synthase 2)
- AFF1 (ALF transcription elongation factor 1)
- MYO1E (myosin IE)
- BAIAP2L1 (BAR/IMD domain containing adaptor protein 2 like 1)
- SERPINA1 (serpin family A member 1)
- TJP1 (tight junction protein 1)
- EXPH5 (exophilin 5)
- EEPD1 (endonuclease/exonuclease/phosphatase family domain containing 1)
- SLC45A4 (solute carrier family 45 member 4)
- LAMA4 (laminin subunit alpha 4)
- SLC2A1 (solute carrier family 2 member 1)
- ANXA2 (annexin A2)
- PELI1 (pellino E3 ubiquitin protein ligase 1)
- ARHGAP42 (Rho GTPase activating protein 42)
- ST3GAL1 (ST3 beta-galactoside alpha-2,3-sialyltransferase 1)
- SEPTIN9 (septin 9)
- PPP1R15A (protein phosphatase 1 regulatory subunit 15A)
- TRIB1 (tribbles pseudokinase 1)
- MYO5B (myosin VB)
- SNTB1 (syntrophin beta 1)
- NTN4 (netrin 4)
- CD55 (CD55 molecule (Cromer blood group))
- EREG (epiregulin)
- MYADM (myeloid associated differentiation marker)
- ARHGAP32 (Rho GTPase activating protein 32)
- PDLIM5 (PDZ and LIM domain 5)
- GAREM1 (GRB2 associated regulator of MAPK1 subtype 1)
- SPTBN1 (spectrin beta, non-erythrocytic 1)
- CTBP2 (C-terminal binding protein 2)
- ZSWIM6 (zinc finger SWIM-type containing 6)
- PTPRK (protein tyrosine phosphatase receptor type K)
- SIK3 (SIK family kinase 3)
- SAMD12 (sterile alpha motif domain containing 12)
- NCEH1 (neutral cholesterol ester hydrolase 1)
- SHROOM3 (shroom family member 3)
- CYP1B1 (cytochrome P450 family 1 subfamily B member 1)
- ABCC3 (ATP binding cassette subfamily C member 3)
- FNDC3B (fibronectin type III domain containing 3B)
- B4GALT5 (beta-1,4-galactosyltransferase 5)
- PLA2R1 (phospholipase A2 receptor 1)
- ESYT2 (extended synaptotagmin 2)
- NEBL (nebulette)
- RNF213 (ring finger protein 213)
- GNA14 (G protein subunit alpha 14)
- FOXP1 (forkhead box P1)
- MAML3 (mastermind like transcriptional coactivator 3)
- AKAP13 (A-kinase anchoring protein 13)
- FOXO1 (forkhead box O1)
- PDE4D (phosphodiesterase 4D)
- UTRN (utrophin)
- ROCK2 (Rho associated coiled-coil containing protein kinase 2)
- ASPH (aspartate beta-hydroxylase)
- RFX2 (regulatory factor X2)
- ASAP2 (ArfGAP with SH3 domain, ankyrin repeat and PH domain 2)
- TBC1D8 (TBC1 domain family member 8)
- PRKN (parkin RBR E3 ubiquitin protein ligase)
- ETV6 (ETS variant transcription factor 6)
- KLF5 (KLF transcription factor 5)
- TMEM65 (transmembrane protein 65)
- CYSTM1 (cysteine rich transmembrane module containing 1)
- ATXN1 (ataxin 1)
- NEDD4L (NEDD4 like E3 ubiquitin protein ligase)
- MYH9 (myosin heavy chain 9)
- TRAPPC9 (trafficking protein particle complex subunit 9)
- BCL2L1 (BCL2 like 1)
- NAALADL2 (N-acetylated alpha-linked acidic dipeptidase like 2)
- PLK2 (polo like kinase 2)
- KLF3 (KLF transcription factor 3)
- CD2AP (CD2 associated protein)
- FOS (Fos proto-oncogene, AP-1 transcription factor subunit)
- KRT19 (keratin 19)
- PPARD (peroxisome proliferator activated receptor delta)
- CLMN (calmin)
- SPDYA (speedy/RINGO cell cycle regulator family member A)
- ST14 (ST14 transmembrane serine protease matriptase)
- EPS8L1 (EPS8 signaling adaptor L1)
- SEMA4A (semaphorin 4A)

Decreased expression (100):
- HSP90B1 (heat shock protein 90 beta family member 1)
- HSPA5 (heat shock protein family A (Hsp70) member 5)
- PTMA (prothymosin alpha)
- PDIA3 (protein disulfide isomerase family A member 3)
- GOLGA4 (golgin A4)
- NDRG1 (N-myc downstream regulated 1)
- TPT1 (tumor protein, translationally-controlled 1)
- DNAJC3 (DnaJ heat shock protein family (Hsp40) member C3)
- GFPT1 (glutamine--fructose-6-phosphate transaminase 1)
- RAD21 (RAD21 cohesin complex component)
- RBM39 (RNA binding motif protein 39)
- TAF1D (TATA-box binding protein associated factor, RNA polymerase I subunit D)
- VCL (vinculin)
- GARS1 (glycyl-tRNA synthetase 1)
- PIK3C2A (phosphatidylinositol-4-phosphate 3-kinase catalytic subunit type 2 alpha)
- ANKRD12 (ankyrin repeat domain 12)
- RPS6 (ribosomal protein S6)
- RPS24 (ribosomal protein S24)
- KMT2C (lysine methyltransferase 2C)
- CANX (calnexin)
- ZMYM2 (zinc finger MYM-type containing 2)
- RPS19 (ribosomal protein S19)
- RPLP2 (ribosomal protein lateral stalk subunit P2)
- OGA (O-GlcNAcase)
- RPL35A (ribosomal protein L35a)
- TXNRD1 (thioredoxin reductase 1)
- RTN3 (reticulon 3)
- KDM3A (lysine demethylase 3A)
- IARS1 (isoleucyl-tRNA synthetase 1)
- RPLP1 (ribosomal protein lateral stalk subunit P1)
- COG5 (component of oligomeric golgi complex 5)
- EIF1 (eukaryotic translation initiation factor 1)
- RPS13 (ribosomal protein S13)
- RPS3 (ribosomal protein S3)
- ZNF292 (zinc finger protein 292)
- INTS6 (integrator complex subunit 6)
- RPS25 (ribosomal protein S25)
- HM13 (histocompatibility minor 13)
- AGR2 (anterior gradient 2, protein disulphide isomerase family member)
- RPS12 (ribosomal protein S12)
- UBE2B (ubiquitin conjugating enzyme E2 B)
- FAM135A (family with sequence similarity 135 member A)
- NAMPT (nicotinamide phosphoribosyltransferase)
- P4HB (prolyl 4-hydroxylase subunit beta)
- PHF20L1 (PHD finger protein 20 like 1)
- ZFAND3 (zinc finger AN1-type containing 3)
- RPL9 (ribosomal protein L9)
- TMSB10 (thymosin beta 10)
- EIF3H (eukaryotic translation initiation factor 3 subunit H)
- RSF1 (remodeling and spacing factor 1)
- RPS2 (ribosomal protein S2)
- TES (testin LIM domain protein)
- RAB1A (RAB1A, member RAS oncogene family)
- MORF4L2 (mortality factor 4 like 2)
- HERPUD1 (homocysteine inducible ER protein with ubiquitin like domain 1)
- PSPC1 (paraspeckle component 1)
- RPS16 (ribosomal protein S16)
- PNISR (PNN interacting serine and arginine rich protein)
- RPS23 (ribosomal protein S23)
- MAP4 (microtubule associated protein 4)
- RPS5 (ribosomal protein S5)
- KDM6A (lysine demethylase 6A)
- RPL23 (ribosomal protein L23)
- UBE2D3 (ubiquitin conjugating enzyme E2 D3)
- HELZ (helicase with zinc finger)
- PTEN (phosphatase and tensin homolog)
- CBFA2T2 (CBFA2/RUNX1 partner transcriptional co-repressor 2)
- RPL5 (ribosomal protein L5)
- VAPA (VAMP associated protein A)
- TOP1 (DNA topoisomerase I)
- TUFT1 (tuftelin 1)
- RPL26 (ribosomal protein L26)
- MTDH (metadherin)
- BTBD9 (BTB domain containing 9)
- RPS11 (ribosomal protein S11)
- SEL1L (SEL1L adaptor subunit of SYVN1 ubiquitin ligase)
- N4BP2L2 (NEDD4 binding protein 2 like 2)
- RPL12 (ribosomal protein L12)
- ASNS (asparagine synthetase (glutamine-hydrolyzing))
- COPB1 (coat protein complex I subunit beta 1)
- CCDC186 (coiled-coil domain containing 186)
- CDK8 (cyclin dependent kinase 8)
- PPIB (peptidylprolyl isomerase B)
- LCORL (ligand dependent nuclear receptor corepressor like)
- TRAM1 (translocation associated membrane protein 1)
- NUFIP2 (nuclear FMR1 interacting protein 2)
- FGD4 (FYVE, RhoGEF and PH domain containing 4)
- HSPA9 (heat shock protein family A (Hsp70) member 9)
- RB1CC1 (RB1 inducible coiled-coil 1)
- CALR (calreticulin)
- RPL37A (ribosomal protein L37a)
- FHIP1A (FHF complex subunit HOOK interacting protein 1A)
- GPRC5A (G protein-coupled receptor class C group 5 member A)
- PPFIA1 (PPFI scaffold protein A1)
- CALU (calumenin)
- RPS21 (ribosomal protein S21)
- FAM91A1 (family with sequence similarity 91 member A1)
- RPL7 (ribosomal protein L7)
- ARHGEF12 (Rho guanine nucleotide exchange factor 12)
- UFM1 (ubiquitin fold modifier 1)
